Organism: Homo sapiens
Source: Enrichr library LINCS L1000 Chem Pert
Set type: genes differentially expressed after treatment with a drug or compound
Resource: https://clue.io/

Up-regulated or higher (25):
- DDX4 (DEAD-box helicase 4)
- OAT (ornithine aminotransferase)
- BNC2 (basonuclin zinc finger protein 2)
- CDK2AP1 (cyclin dependent kinase 2 associated protein 1)
- DLGAP4 (DLG associated protein 4)
- ARHGAP28 (Rho GTPase activating protein 28)
- CLTA (clathrin light chain A)
- ASB4 (ankyrin repeat and SOCS box containing 4)
- DLGAP1 (DLG associated protein 1)
- CYP1A2 (cytochrome P450 family 1 subfamily A member 2)
- CBFA2T2 (CBFA2/RUNX1 partner transcriptional co-repressor 2)
- SPP1 (secreted phosphoprotein 1)
- GNB5 (G protein subunit beta 5)
- NAXD (NAD(P)HX dehydratase)
- CEP76 (centrosomal protein 76)
- EP400 (E1A binding protein p400)
- CIZ1 (CDKN1A interacting zinc finger protein 1)
- NOTCH1 (notch receptor 1)
- CLCNKB (chloride voltage-gated channel Kb)
- CA12 (carbonic anhydrase 12)
- CLPX (caseinolytic mitochondrial matrix peptidase chaperone subunit X)
- TAPBPL (TAP binding protein like)
- CHRDL1 (chordin like 1)
- BATF (basic leucine zipper ATF-like transcription factor)
- NPM1 (nucleophosmin 1)

Down-regulated or lower (5):
- AKT1 (AKT serine/threonine kinase 1)
- B9D2 (B9 domain containing 2)
- CCDC81 (coiled-coil domain containing 81)
- CD55 (CD55 molecule (Cromer blood group))
- CRY2 (cryptochrome circadian regulator 2)

Gene set: CPC006 HCC515 24H-trifluoperazine dihydrochloride-10.0
